neostigmine bromide-3294
Homo sapiens, Enrichr library Old CMAP

Set type: genes differentially expressed after treatment with a drug or compound
Resource: http://www.broadinstitute.org/cmap/

Up-regulated or higher (100):
- MARCHF6
- SEPTIN9
- AP1S1 (adaptor related protein complex 1 subunit sigma 1)
- AP2B1 (adaptor related protein complex 2 subunit beta 1)
- AQP3 (aquaporin 3 (Gill blood group))
- B9D1 (B9 domain containing 1)
- BRF1 (BRF1 general transcription factor IIIB subunit)
- BTBD8 (BTB domain containing 8)
- CD82 (CD82 molecule)
- CDIP1 (cell death inducing p53 target 1)
- CFAP44 (cilia and flagella associated protein 44)
- CLCN6 (Cl-/H+ antiporter 6)
- CLDN1 (claudin 1)
- CRIP1 (cysteine rich protein 1)
- CRYBG2 (crystallin beta-gamma domain containing 2)
- CSTF2T (cleavage stimulation factor subunit 2 tau variant)
- CWF19L1 (CWF19 like cell cycle control factor 1)
- CYLD (CYLD lysine 63 deubiquitinase)
- DGCR2 (DiGeorge syndrome critical region gene 2)
- DOCK10 (dedicator of cytokinesis 10)
- ECPAS (Ecm29 proteasome adaptor and scaffold)
- FBXO4 (F-box protein 4)
- FBXW10B (F-box and WD repeat domain containing 10B)
- FKBP1B (FKBP prolyl isomerase 1B)
- FKBP8 (FKBP prolyl isomerase 8)
- FOXG1 (forkhead box G1)
- FSCN1 (fascin actin-bundling protein 1)
- FZR1 (fizzy and cell division cycle 20 related 1)
- GJB3 (gap junction protein beta 3)
- GLS (glutaminase)
- HEMK2 (HemK methyltransferase 2, ETF1 glutamine and histone H4 lysine)
- HFE (homeostatic iron regulator)
- HMGN5 (high mobility group nucleosome binding domain 5)
- HMOX1 (heme oxygenase 1)
- HNMT (histamine N-methyltransferase)
- HR (HR lysine demethylase and nuclear receptor corepressor)
- HROB (homologous recombination factor with OB-fold)
- IGHG1 (immunoglobulin heavy constant gamma 1 (G1m marker))
- IL5RA (interleukin 5 receptor subunit alpha)
- ITPK1 (inositol-tetrakisphosphate 1-kinase)
- JPT2 (Jupiter microtubule associated homolog 2)
- LOC100134713
- LSM4 (LSM4 homolog, U6 small nuclear RNA and mRNA degradation associated)
- LTB4R (leukotriene B4 receptor)
- MAP2K5 (mitogen-activated protein kinase kinase 5)
- MAPK7 (mitogen-activated protein kinase 7)
- MAPRE3 (microtubule associated protein RP/EB family member 3)
- MCOLN1 (mucolipin TRP cation channel 1)
- MDM4 (MDM4 regulator of p53)
- MED28 (mediator complex subunit 28)
- MFAP3 (microfibril associated protein 3)
- MFAP3L (microfibril associated protein 3 like)
- MTSS2 (MTSS I-BAR domain containing 2)
- MYL4 (myosin light chain 4)
- NFATC4 (nuclear factor of activated T cells 4)
- NOS1AP (nitric oxide synthase 1 adaptor protein)
- NPM3 (nucleophosmin/nucleoplasmin 3)
- NR3C1 (nuclear receptor subfamily 3 group C member 1)
- OPLAH (5-oxoprolinase, ATP-hydrolysing)
- PBX2 (PBX homeobox 2)
- PDE12 (phosphodiesterase 12)
- PIP5K1A (phosphatidylinositol-4-phosphate 5-kinase type 1 alpha)
- PLA2G4C (phospholipase A2 group IVC)
- PLAGL1 (PLAG1 like zinc finger 1)
- PPP1R15A (protein phosphatase 1 regulatory subunit 15A)
- RAC3 (Rac family small GTPase 3)
- RAD54L2 (RAD54 like 2)
- RBM25 (RNA binding motif protein 25)
- RETN (resistin)
- RHBDD3 (rhomboid domain containing 3)
- RHBG (Rh family B glycoprotein)
- RIF1 (replication timing regulatory factor 1)
- SARM1 (sterile alpha and TIR motif containing 1)
- SH3BP2 (SH3 domain binding protein 2)
- SIRT5 (sirtuin 5)
- SIVA1 (SIVA1 apoptosis inducing factor)
- SLC35E2A (solute carrier family 35 member E2A (pseudogene))
- SLC9A3 (solute carrier family 9 member A3)
- SLC9A5 (solute carrier family 9 member A5)
- SPHK2 (sphingosine kinase 2)
- STK16 (serine/threonine kinase 16)
- STMN3 (stathmin 3)
- SUSD6 (sushi domain containing 6)
- SYNE1 (spectrin repeat containing nuclear envelope protein 1)
- TAP2 (transporter 2, ATP binding cassette subfamily B member)
- TAPBP (TAP binding protein)
- TBXT (T-box transcription factor T)
- THRAP3 (thyroid hormone receptor associated protein 3)
- TNFRSF25 (TNF receptor superfamily member 25)
- TRAPPC9 (trafficking protein particle complex subunit 9)
- TSC22D4 (TSC22 domain family member 4)
- TYRP1 (tyrosinase related protein 1)
- U2AF2 (U2 small nuclear RNA auxiliary factor 2)
- WHRN (whirlin)
- ZC3H7B (zinc finger CCCH-type containing 7B)
- ZER1 (zyg-11 related cell cycle regulator)
- ZNF10 (zinc finger protein 10)
- ZNF117 (zinc finger protein 117)
- ZNF286A (zinc finger protein 286A)
- ZNF506 (zinc finger protein 506)

Down-regulated or lower (100):
ABHD17B, ABHD18, ACADSB, ACSL4, ACTL8, ALOX12P2, ALPK1, ATP8B1, CACNA1H, CCDC186, CERS4, CHST10, CLCF1, CPPED1, CRYBB2P1, CTDP1, DCAF10, DENND4C, EIF2S3, EPHA2, ERCC4, ERN2, FAM169A, FBXL7, FBXW12,
FLCN, FLRT3, GIT1, GNAZ, GNG7, GSTM2, GTF2H3, GTF3C5, GUSBP3, H4C6, HAUS2, HAUS6, HNRNPA3P1, IL12RB1, KCNK5, KIAA0894, KLHL27, KREMEN2, KRI1, KRT13, LIN7A, LOC100291860, LOC202181, LRP5L, LYRM9,
MGC12488, MPHOSPH8, MRPL44, NOCT, NPTX1, NPY1R, NRGN, PCDHGB5, PIGQ, PMCHL1, PMS2P11, POTEKP, PRKAB2, PRR14L, PRRG2, PRRG4, RAPGEF6, RECQL4, RPL10L, RPL23AP32, S100A6, SAMHD1, SLC16A6, SLC4A8, SMG1,
SPSB1, SSBP3, STX1A, SULT2B1, SUV39H2, TEP1, TIMM50, TNFSF9, TRMT2B, TUT1, UBQLN4, UBTD1, USP27X, WDR91, XPNPEP3, XRCC2, YIF1B, ZFP37, ZNF160, ZNF204P, ZNF611, ZNF652, ZNF654, ZNF669, ZNF721
